Silenced gene: SUV39H2
Species: Homo sapiens
Database: CM4AI KOLF21J CRISPRi Gene Perturbation Atlas, Harmonizome

Up-regulated genes (256):
B3GNT3, TDRD15, DDX4, NCBP2, GNA13, PTX3, KLHL6, BMX, COX5A, ANXA13, PRELP, FCN3, KLK2, CPLX4, DDOST, TRADD, GGN, GBP4, CYP2J2, TMEM45B, MIA, ZNF471, CFAP276, LRRC25, HELT,
ENTPD8, NRAP, PDCD1LG2, RBBP8NL, GAPDHS, CLDN5, KRT80, FAM177B, RTN4RL1, OASL, DMRT2, SPATA31G1, CHRNA6, H2AC6, TLR4, SIGLEC6, TPPP3, TSHZ1, SOX21, VWA7, KCNT1, NHLH1, NPPC, FAM90A12, DMRTB1,
ZNF396, CST11, CXCR5, PGD, PTBP1, TGM5, PREPL, ATP2B3, ZNF548, KLHL1, RUNX1, IL19, BRINP3, PITPNM1, TMEM132C, B4GALNT1, SLC9C2, DTNB, KISS1R, ALPL, LMNTD1, C1orf116, DPYSL4, SLITRK1, HPX,
SLC22A6, FGFBP1, IDI2, STAP1, C7orf57, JKAMP, PRRT3, GPR37L1, SNX29, LY6G6C, ZNF875, GRM2, TTC22, C1QTNF9, C15orf62, DNAJC5G, ZFP90, MORN5, ACSM4, TIGD3, LY6G5C, PCDHAC1, TMEM86A, ASAH2, FGF6,
SLA2, NXPH3, KCTD5, FLI1, PCDHGC4, NDRG2, PAPOLB, ARL10, ARHGDIB, ATXN7L2, TNFAIP3, COL19A1, AFF4, TEX54, BPNT1, BHMT2, TEX50, TMEM217, RFT1, CLIC5, PTPN21, APOBR, FAM178B, INHBE, CLEC1A,
FMOD, COPA, ABHD14A, TSTD2, BCL2L1, ZNF337, ENKUR, GPR35, C1orf202, MEGF8, DNAJA1, C9orf152, DLX4, NUPR1, UBE3D, DLK1, FGF23, TBC1D21, MMP20, OPTC, TF, TRIM5, SLC9A2, BTNL2, PRR15L,
SLC11A1, C9orf57, ATP5MGL, PDPN, SPMIP8, SLC22A9, PNMA6F, FOXS1, CYP2D6, PRB3, XCL1, URI1, LINGO3, NDRG1, ATP4B, GPR25, FUBP1, NPR3, NYX, P2RY11, ACTR3C, GPRC6A, HIGD1C, SMIM12, NUGGC,
PHF21B, KMO, PCDHGB1, ZNF492, FIMP1, WFDC10A, GBP3, LOC124904542, TM4SF1, RDH16, SH3RF3, GATA2, SLC5A9, CD248, MYH13, OLIG3, WDFY4, FMN2, CD274, ATOH7, ZBED8L, CAMK2B, GALNTL5, ATG10, SLC22A31,
PADI6, FOXL1, PRDM7, RCVRN, TIMD4, DYNAP, SH2D2A, TMEM182, POF1B, RPL36AL, SIM2, RASL10A, MITF, CLCNKB, TMEM238L, TAMM41, UGT2B7, SLC16A11, ATP2B2, CPSF4L, SIGLEC16, PRPSAP1, CSAG2, ODAD1, PCDHAC2,
MYO7A, SLC52A1, GUCY2D, IL10RB, CEACAM8, EVPL, SMPD1, TMEM176A, NECAP1, ZNF703, FAM220A, SLC25A11, IL11, CYP2E1, MAGEB1, TMIGD1, B3GNT6, C1orf122, REELD1, MYH15, MLANA, EIF4G1, AIPL1, OR10A2, GJA3,
SGCZ, ARHGAP23, ZNF534, AGR2, PNLIP, LRRC55
